Cell-essential genes in A-673
Homo sapiens, BioGRID ORCS

The 33 cell line GeCKOv2 dataset from PMID:27260156 was re-analysed using the CERES method in PMID:29083409 and this CERES dataset was loaded into ORCS. To identify gene hits at an FDR < 0.05, ORCS estimated FDRs for the CERES GeCKOv2 dataset using customized gold-standard positive and negative sets of genes. The custom positive set included genes essential in at least 90% of cell lines in both the CERES Avana dataset (PMID:29083409) and the 10 cell lines included in Bertomeu et al. (PMID:29038160). The custom negative set included genes essential in zero cell lines from one of the two datasets and in <=10% of the other dataset. Genes scoring among the top 1,500 in >10% and at least two cell lines in either of the following three studies were further filtered from the negative set: PMID:27260156, PMID:27760321, PMID:28162770.

Cells: A-673 (Rhabdomyosarcoma Cell Line)
Setup: Timecourse, 21 Days
Phenotype: cell proliferation
Library: GECKO v2 (CRISPRn, knockout, Cas9)
Format: Pool, negative selection
Genes scored: 17627
Analysis: CERES
Hit criterion: Score.2 (FDR) < 0.05
Study: Aguirre AJ (2016), PMID 27260156

Hits (1923):
AFM BUD31 ZFP82 CCNA2 NOP16 HNRNPU POLR3A POLR2D KPNB1 MYC WDR82 GBGT1 AFG2A UBE2I ATP6V0C ISY1 CTDP1 DHX15 BRF1 SF3B1 LONP1 SFPQ RPS19 RBM39 PRPF38B
SMU1 MED30 TNFRSF13C CCT4 PRPF19 RPL13A NUTF2 PTPMT1 PSMB5 POLR2C RPL38 SPATA31A7 RFC5 PMPCA HSPA8 CDC16 SNRPD1 PSMB4 RPL3 GEMIN5 RPLP0 NELFB EIF2B2 PCNA NFS1
DARS1 AK6 VPS25 EIF3I RPL32 LSM11 MAD2L1 CPSF2 FBL EIF6 TCP1 NLE1 DDX41 CDC23 GAPDH HEATR1 DHDDS DBR1 CLEC18C CEP97 SNRPF UBL5 PSMA6 HARS1 RMP64
SF3B4 METTL1 LSM7 CRCP IMP4 PLK1 XAB2 RPS11 RPL37A POLR1B GTF3C1 PSMD12 IARS1 LSM2 LIN37 SPC24 DTYMK EIF3D RPL24 ISG20L2 SMC4 SART3 NOP58 RNMT PES1
NUP93 CCT8 PSMB3 ALDOA PABPC1 SNRPA1 PSMB7 CDC45 SF1 RPL34 POLE2 BIRC5 NDOR1 PPP4C CTAGE8 DHX9 ENO1 NAA30 RNPS1 RPF2 ECD RPS20 TRIR GTF3C4 ASH2L
SNRPC DUT SRSF10 GPX4 WDR59 CIAO2B RACK1 ELP6 RPL9 RBM14 ERH WDR12 DNM2 COPA MED8 UBE2N HINFP VPS28 RAD9A POLR2E RSL1D1 DDX20 ATP6V1B2 RPS13 RRP9
RAN RPL23 TICRR RPP38 INTS8 POLR3H WDR43 NOL6 CDC20 PFDN6 SMC6 VCP GOLGA8N ANAPC4 RPA3 RPL18 NRF1 CENPW WDR3 TUBE1 AASDHPPT NOP2 PTPN23 BARD1 TPX2
MRPS21 RPP14 PSMD1 RPS28 HSCB HAUS4 WDR70 SBNO1 RBX1 GTPBP4 GNB1L EXOSC2 DDX49 POLR3K SNRNP25 TRAPPC8 TMA16 CIAO1 PSMD14 RMP24 GFER IL1B NFYC IPO13 TUBGCP4
ARIH1 NUP85 CSTF1 PSMA5 CPSF3 ORC6 ARMC7 POLR1H SHQ1 NUS1 PCID2 TRMT5 CHMP2A PHB2 KIF23 RAE1 TRAPPC1 PRPF8 ABT1 IARS2 NOP56 RPL12 PSMD8 ANAPC2 TUBG1
RPL30 NPLOC4 NOM1 TAF1B HAUS1 DHX8 RPS18 PSMD7 RPA1 WDR33 CHMP6 NCAPG2 SF3B5 PPIL1 NPAT RPL8 PPP1R12A UPF1 RBBP6 PRELID3B POLR1C RPL13 DCAF13 NAA25 SNRPG
POLR2L PELO CHEK1 HAUS3 PRIM1 SNRNP40 BCAS2 DROSHA TAF8 ALG2 GTF2A2 PPP1R10 DDX21 GINS1 EXOSC10 RUVBL1 NUP35 PRPF38A PDRG1 POLR2K TUBGCP3 WDR74 RFC4 FXN PSTK
DNLZ E4F1 PTPA DBF4 SUDS3 RBBP4 YARS1 RPL11 KIF11 TOMM22 ERCC3 PFDN5 PSMB1 KNL1 TUBB SKP1 SRSF1 AURKA SNU13 GINS3 COPS4 CENPM NAE1 PCBP2 TP53RK
AP2S1 CUL2 RSL24D1 NOB1 NSMCE3 HSPA5 TRMT112 RRP36 UFD1 AGAP6 RFC3 ORC1 GRPEL1 POLD2 CDC7 HYOU1 RPL37 EFL1 EIF2B4 RPS5 UBA3 INTS13 METTL14 TSR1 PAK1IP1
RTCB SRSF11 BRAT1 EIF2B5 RBM25 RPL15 NMD3 SS18L2 ACTR6 SENP6 SYMPK RANGAP1 FNTB PABPN1 PHAX RAD21 RPS24 CDIN1 NSMCE2 RPL36 LSM8 MED21 LARS2 SPDL1 POLD3
EXOSC8 DHX33 DAD1 SKA1 USPL1 SPC25 NOP10 POLR1F TTF1 RAD51 CTU1 PDCD2 EIF4E NVL EIF1 RIOK1 PRMT1 NSMCE1 SEC61A1 ACSL3 RUVBL2 UBE2M POLR1E PRPF6 VMA12
DHPS HUS1 XPO5 NHLRC2 PMPCB NUF2 PPP1CB RABGGTB ANAPC5 GLE1 PPAN TBC1D3F ARFRP1 RPL27A CCT2 POLR3B THAP11 RPL4 SRP9 PSMC4 COPB2 MARS2 MFAP1 PFN1 HDAC3
POLR3E RPS21 HNRNPH1 CFAP20 MIS12 PCF11 DDX27 SRSF2 ARPC4 EIF2S1 CDC123 WDR83 MAD2L2 NCAPG CTCF TBL3 SNW1 RPL31 GGPS1 EIF5 UTP3 NIP7 RRM2 INTS2 COG4
TRAIP CHAF1B SNAPC2 PSMA7 SMC5 NCBP1 GNL3 DDX59 XRCC6 SSU72 NGLY1 ATP5PB IMP3 RPL7 NIPBL MARCHF5 SNRNP27 EIF3B VPS72 ATP5F1A RCC1 MRPL18 CKAP5 PGAM1 ZNF830
COPE CDC27 SEH1L MAK16 PHB1 SRSF7 LETM1 MCM3AP ELP1 ZNF84 GPN3 HTRA2 VPS33A RPS23 POLE3 PRPF4 ST20-MTHFS SRRT ATP2A2 SMNDC1 HYPK BUB3 KANSL2 MAX USP14
NUCLEOLIN RIF1 PWP2 MCM7 DDX56 SUPT6H CMPK1 COG3 SMC2 U2AF2 NOL9 PPWD1 HNRNPK ECT2 DIMT1 WDHD1 RPS10 UBR4 H3-3B SRSF6 HNRNPC GTF3C3 HSPE1-MOB4 TPI1 CWC25
U2AF1 TONSL THOC3 GAR1 RPL26 FARSA KAT8 PFDN2 ZBTB17 RPL6 CDK1 DMAP1 TEDC1 COPS3 SEM1 SRSF3 TRAPPC3 CDCA8 NUDT21 THAP1 DDX10 PSMG4 MED11 UTP25 TBP
THAP12 MSTO1 GUK1 XRN1 TUT1 NXF1 METTL16 RNGTT TOP2A NUP153 RPS15A ANAPC10 NAA20 YKT6 DHX36 SNUPN EEFSEC NOL8 GNL2 CDS2 VPS13D RPS3 DNAJA3 TADA2A TINF2
DPH6 BRD4 CMTR1 NELFCD STX18 POLD1 UTP20 SCAP RPS16 NSF ACTR3 FARSB ELOF1 NUP62 SRP19 RPL29 NEDD8 FDX2 GOSR2 TXNL4A UBA52 EXOSC6 VRK1 CHMP7 RPAIN
SACM1L HNRNPL FURIN COPS6 PSMB2 DDX5 DCTN5 GMPPB TAMM41 OSGEP MED4 UBA5 RPS27 RPLP2 COPB1 NUP54 SNRPD3 MED7 RRM1 ZMAT5 YJU2B INTS15 URB1 EIF3A PA2G4
CSNK1A1 KARS1 PUM1 SNRNP35 YBX1 BORA EBNA1BP2 PSMA1 CCDC12 STT3A PRPF39 ARPC3 WDR4 YEATS4 NMT1 SOD2 CDT1 PSMA4 PNKP UBA2 WDR77 PCBP1 WDR1 PSMD6 BDP1
CDK4 SMARCA5 DONSON POLR2I RPA2 CARS2 TSEN54 TIMM23 NDC80 CDIPT AGAP5 RPN1 TIMM29 METAP1 EXOSC1 QARS1 FDXR MYBL2 REV3L TRIAP1 EXOSC5 MZT1 EIF2B1 MCM4 ELOA3BP
TANGO6 MRPL57 H2AZ1 PTMA WDR75 FEN1 BANF1 SDAD1 SF3B6 DYNC1I2 SLC7A6OS TSEN34 BUB1B GRWD1 CEBPZ EXOC7 ACTR2 TOMM20 MIOS PSMC2 CARS1 TNPO3 LARS1 SASS6 MCM2
GET3 ELP5 DTL DDI2 NIFK BCLAF1 SRRM2 PSMD3 GARS1 PPP1R8 NOP14 GPN2 GTF2H3 PSMA3 RTEL1 RPS8 MCM6 SRP54 ELAVL1 TSG101 POLE4 CCT5 DNAAF10 ATP6V0D1 EXOSC7
THOC7 PGS1 SARS1 ACTL6A KANSL1 CENPC PSMD4 RBM18 LTV1 SUPT16H RPF1 WDR55 POP7 PCDHGA4 MTOR HEMK2 POP5 KTI12 RPS29 RPAP2 RPS12 TBCC DHX38 VMA22 MCM3
CCNH AURKB TUBA1B SFSWAP LTO1 SKA3 NAPG DIS3 EWSR1 TIMM10 PDCD11 YY1 MED9 POLR2H COMMD3 CENPL WRAP53 IPO9 SNIP1 RPL19 NHP2 DDX47 DDX42 SEC62 SYS1
GTF2H2C WDR46 RPL27 GPS1 KRR1 ROMO1 LSM4 MRPL53 SOD1 CINP MED26 PEDS1 DPAGT1 DDX46 KIN KDM8 SNRPD2 MIS18A PRPF31 CFAP298 PNO1 MCM5 TAF1C RRP15 CMTR2
NOC4L SAP30BP CSE1L PUF60 TEDC2 RPL35 ABCE1 YARS2 ALG1 ELL GINS4 ATP6V0B NEDD1 DNM1L PSMD2 PYROXD1 NDUFS5 NARS1 MEPCE SMC3 LRR1 RPS14 TARDBP POTEG MASTL
RBBP5 MRPL44 ELP2 UTP18 MED20 TPT1 DYNLL1 RPP21 DDX24 CAPZB ZZZ3 TADA3 ARPC2 UQCRQ MED17 TTI2 PSMG1 CEP85 ARL2 ATR WARS2 FTSJ3 PKMYT1 POLR2B VARS1
RPL35A SNRNP70 GEMIN2 VMP1 VPS4A ATP6V1H SNF8 GEMIN6 SOHLH2 NUP155 SUPV3L1 NCBP2 TSEN2 H4C15 COG1 RPN2 XRCC2 SRP72 DDB1 EIF2B3 WEE1 RBM17 HSP90B1 RANBP1 RPS26
NCAPD3 PPIH CRLS1 AP2M1 PRPF40A YEATS2 SNRPB RPL7A CDK9 SF3B3 SPCS3 RTF1 PRP4K AIRIM ATP5F1B ADAT3 MRPL39 HSPA9 DDX6 SCD NARS2 MDM2 TRIM28 CHERP CDC73
GTF3C5 NOL11 HMGCS1 COG2 CTNNBL1 NDUFAB1 KIRREL2 PPP1R15B CDAN1 USP5 ICE1 RARS2 ATP5ME HJURP ANKRD52 SEC61B TPR CENPH DCTN3 CERS1 NGDN USP39 INTS9 RPL18A ALG14
MDN1 POLR2F STIL NAA15 NAA50 SNRNP200 ZFR PPRC1 TTC27 DDX55 PPIL2 CWC22 NAPA CCDC59 ACTG1 HECTD1 EIF4G2 NPIPA5 COA7 SSRP1 EEF2 BRCA1 SRRM1 GABPA TAF5
SRPRA PHF12 ELP3 BRF2 CIAO3 ZCCHC9 EIF5A SLC39A7 LAMTOR3 POLR2J3 DNAJB12 MRPS30 ETF1 MRPS11 PRPF3 GPATCH4 TAF13 LSM3 DYNLRB1 HSPA14 ATP13A1 LIN54 NDUFA13 POLR3C RPL7L1
MRPS24 DDX52 BMS1 CNPY2 RRP1 GEMIN4 CFL1 COPS8 EXOC8 PSMC3 FIP1L1 PREB RRAGA GTF3C6 NELFA UTP4 SIN3A HMGA1 ACTB TUBB4B MED31 SPOUT1 ARCN1 DPH3 TUBD1
GET4 RPS7 NRDE2 RRS1 EIF5B CENATAC OSBP WDR24 SF3A2 VEZT UNC50 ZSWIM8 SRFBP1 BLTP2 EXOSC3 EIF4A1 CHMP3 MDC1 CACTIN BET1 WDR7 NCAPH MRPL23 ISCA2 SCFD1
RNASEH2B ARGLU1 WDR18 SLC39A10 SMG7 BANP VHL RBM42 MED6 TAF3 SF3A3 ELOB HAUS8 ESPL1 SPRTN RNF4 GTF2B CWF19L2 TEX10 CRNKL1 ATP5MF-PTCD1 EIF4G1 GINS2 NUP133 TEFM
CDK12 NOL12 ANAPC11 CCT3 TRNT1 PPP6C HID1 SREK1 SGO1 WASF2 SDE2 PITRM1 PSMA2 TPRKB N4BP2 VPS29 MOCS3 SAP18 CHMP4B NBAS CEP192 OIP5 RTF2 CARD14 SNAPC3
DET1 MRPL40 NAA38 THG1L H2AC20 MTRNR2L3 ATF4 EP400 CDC5L PRC1 KIF20B HSPE1 METTL5 COPS2 UBE2L3 INCENP RPS9 RABGGTA MRPL42 HMGB1 ANAPC15 MED1 SSB MRPS6 FASN
SEC61G NUP88 TMED2 EIF4A3 ORC5 TRMT6 DDOST PSMC5 SAP130 PPP4R3A PAM16 NUFIP1 SEPSECS CSNK2B CSTF3 LIG4 CENPK DOLK FBXO5 PIGW ZNG1E DNAJC8 MED29 DDX17 DAP3
RPL5 DUSP12 MRPS28 LUC7L3 USP37 DHX35 RMI1 MRPL36 MED10 C19orf53 STRAP RBM8A ZNHIT2 SUPT4H1 CPSF6 NUP107 EAPP MRPS18C TOP1MT POLR2J UQCRC1 RPTOR DYNC1H1 ZNF665 THOC5
SMN2 NDUFB10 AHCY ATP5F1D METTL3 PFDN1 REX1BD TMEM41B RBM27 MTIF2 MED27 XRCC5 ADPRS POLRMT TSLIG1 ALG6 FSAF1 FKBPL TRMT61A CCND1 GFM1 AAMP EEF1B2 PSMC6 WBP11
SNRPA KLHL28 TUBGCP5 PPP1R35 MRPS18A TAF7 NAF1 RACGAP1 MRPS23 NOP9 CENPE KANSL3 HS6ST1 EMC1 HNRNPM DCTN6 RPS25 APRT GLMN RPUSD4 RPS15 RPL14 HERC1 GADD45GIP1 ZNF143
TFAM UPF2 KRTAP9-2 TUBGCP6 CENPP TAF10 UTP15 MTG1 MPRIP PPIL4 DPH1 SRCAP AFG2B SGF29 GTF3A STRIP1 KAT7 DNTTIP2 NUTM2A TTK CPSF4 TAF2 MRPS31 EMC6 RBM14-RBM4
NUBP2 RPLP1 SNRNP48 ZBTB35 ZPR1 ATP6V1A RAD1 AHCTF1 WDR25 SP2 PSMG3 DHX16 EEF1G PKM COQ4 SNAPC5 TIPARP KATNB1 DENR ATAD3A CHORDC1 CTU2 MRPL47 ACACA CNOT3
TRAPPC4 MARS1 RBM12 UFM1 ATL2 COX6C MATCAP1 CENPN ZNF407 RPL23A TELO2 FUS EPX VPS45 MAPK1 TRAPPC11 RPS6 CITED2 ATP5PD GPR61 STIP1 RPL36AL USP7 CEP152 POLE
UBE2D3 TIMM17A TXNDC17 SCO2 AARS1 TBCA MRPL10 MRPL21 LGALS9B NUP43 GTF2E2 COG8 SMG6 H2AC12 CBLL1 CEP57 COQ2 MYBBP1A PAPOLA SKA2 CTDSP1 LSM10 STX5 VPS54 RFWD3
UFSP2 NSA2 DNAJB13 GJB2 GTF3C2 FOXD4L4 ANKLE2 UPK1A SETD1A IPO5 NUDT17 SETD2 RAD50 PIK3R2 ZRANB1 NEMF THOC1 BRI3 FARS2 KIF18A CALHM2 DARS2 MTG2 FANCL EXOSC4
POLR1D TICAM2 FCF1 ARF4 DIDO1 PDCL3 WASHC2C MYO1E NOL10 USB1 SON HAUS5 ERGIC3 FMC1-LUC7L2 MRPS25 TAF1A IK SP1 MRPL34 ATP6V1G1 GRB2 TMA7 MED19 GTF2H4 RPS19BP1
ACO2 NUP160 DIRAS3 DCTN4 ALG11 ERBB4 PCYT1A GJA1 RIOK2 RNF19A FGFR1OP2 TTI1 EIF3K CDK11A CHTF8 NPY4R FTL NUP58 GSPT1 TARS1 TSLIG3B RPP40 EIF3F NPM1 CRKL
POP1 NFYB TAF12 H3C13 KCMF1 BLM MNAT1 SNAP23 TBCD ATP1B3 DDX39B ACTR10 ATP5PO MRPL38 DOT1L H3C14 TRNAU1AP RBM22 CUL3 PWP1 MRPS16 CLPB UBE2C ESS2 ARF1
BYSL MCL1 CCDC169 CLASRP NUDCD3 KIF14 SF3A1 MTRNR2L1 PCDHA1 POTEF INTS3 VDAC2 PLA2G1B THAP7 RNF216 DDX19A UROD ANKRD42 TLN1 BAP1 DGCR8 EIF1AD ASF1B MRPS12 LRRC2
CUL1 FOXM1 MRPL28 CCT6A MRPS34 HOXD13 LIN52 KAT5 U2SURP NKTR SEMA6B NDUFS8 INTS6 TTF2 ZNF574 JMJD6 LAMTOR5 LAMTOR4 TOMM40 NDC1 RTKN2 EIF2S2 PTPRM MTREX HNRNPF
KMT5B KHSRP PRELID1 RFC2 TRIM74 TRAPPC5 RPSA STPG3 STOML2 LENG1 PI4KB IPO11 SCARF2 ADAMTSL4 CHAF1A ACTRT3 POLR2A XPO1 CA5A CUEDC1 PUS3 ARSA LIN28B IDH3A OXCT2
SRPRB CLTC PISD LDLR NSMCE4A EIF3G CCNK SEC63 ATP6V1C1 RRP7A SUMO2 MED22 CDC6 HOXD10 ANKRD20A1 SMARCB1 MMD KDSR LMNB1 COG6 PLGLB1 MECR MMS22L HELZ NDUFAF1
RRAGC EXOC3 OTX2 NDUFAF5 E2F3 RHEB TSR3 LAMTOR2 NDUFB9 SLC25A28 SH2B1 TMEM258 ELOC NR2C2AP PPP2R1A SPRR2B SARNP H4C11 RPS3A SNAPC4 COASY POLR1A MRPL54 RTRAF GGT1
CARD11 RAB35 FGF19 TRA2B CDC37 SLC25A26 UBE2V1 TWNK FBP2 MAU2 RARS1 RAC1 SART1 MRPL41 DRC5 LINC03124 CDC25B MRPL12 IPO7 PTPN11 ZNF839 SMARCE1 YTHDF2 TIPIN DCTN2
SCNM1 PMF1 MRPL17 KPNA4 RNASE9 YJU2 VARS2 FERMT2 TAF1D OAZ1 KIF2C CCNT2 RPL28 DSN1 YAE1 MIB2 HAPSTR1 CDK2 FNBP4 COX4I1 GGTLC2 OGFR CENPA SHLD2 NOC2L
RAD18 TIMMDC1 GGTLC1 GCN1 HAUS2 ANLN UBB UNC119 DPH5 PROCA1 CEP43 C11orf58 COA5 NDUFAF7 MED15 COG5 MARCHF6 CABIN1 DRAP1 EIF3L NUDT16L1 ALYREF H2AC13 VCPKMT PPP2R3C
ZNF335 UBTF TMEM209 DLD PNN MED28 SUGP1 ATP5F1C FDPS LIG1 SIRT4 RFC1 NUBPL CLCNKA HASPIN CKS2 CNOT2 TSLIG2 OR4F16 PDCD5 PSMB6 USP36 RUMY1 EIF3J ADRM1
SRBD1 NDUFAF3 SLC25A3 RAD51B AFG3L2 EIF3H ACTR1A ZNF705G UFL1 CAB39 GRAP TMEM79 TXN GLRX3 POMP ZRANB2 MRPL22 DR1 NFE2L2 SMARCD1 TCEA2 RSBN1L POLR2G MED18 C17orf58
TIMELESS ERCC2 NDUFV1 PCDHB3 TRIM6-TRIM34 NELFE UBE3D ESF1 MYO1F CA14 TRUB2 NRG2 PLEKHJ1 GHSR SLC25A37 IST1 NASP KDELR2 ELMO2 PTRH2 PRKRA NRBP1 MPV17L2 SLU7 EFTUD2
EXOSC9 NDUFB4 PGLS DLX3 COPG1 NR1H3 SMPD3 RAB43 HECTD3 MTRR METTL2B BTAF1 SBDS SEZ6L PLEKHG2 GTPBP2 MESD PNPO SUB1 POP4 TXNL4B PSMC1 SIVA1 FHL3 BCL2
MRPL46 REST MAGOH ZMAT2 CASR PIK3C3 PIGN MTF1 NBPF11 PTP4A1 XRN2 LSM5 G3BP1 MCM10 KRTAP10-6 SPOP GADD45G USP17L5 RNF144B PSPC1 ZNF532 ATP5F1E CCNC AHCYL1 ERLIN1
EPRS1 ZNF721 RAB36 INSL3 POLR3F ZNHIT6 IGFBPL1 CEP55 NCAPH2 TSSK4 NETO2 DAZAP1 METAP2 DCPS H3C3 CYP4X1 MRPS10 LENG8 METTL17 TEN1 SACK1H ARMH3 ANAPC1 PIGS IL1R2
TLCD1 GGT5 YPEL5 MAT2A RPAP3 SEC13 AKIRIN2 DDX18 HOXC9 TMEM53 TCOF1 MRPS18B PIM3 KCNA10 DCUN1D1 FAM163A B4GALT2 H3C2 DNAJC11 RNF40 INPP5K SLFNL1 RASSF3 CRBN LRP5
OLA1 NUMA1 CYP4B1 HOXA11 TIPE2 PDLIM7 CCP110 SYNCRIP POT1 MRPL13 CCAR1 ARHGAP11A SDHC PAFAH1B1 LSM6 CNOT1 DNAJC24 PMF1-BGLAP STYX ATP5MGL EGR4 DPY30 RBM23 INTS10 DOCK7
CCDC117 TIMM50 RIOK3 MTBP CFAP410 RPL10A ZBTB10 CCDC62 KPNA2 ETV6 PCDHA8 ERCC1 AATF PPA2 TRRAP MC3R HSPD1 ARID5B ACTR8 SARS2 ANKHD1-EIF4EBP3 INTS1 VPS26C PCK2 SDF2
PALB2 RNASEK PIGB SELENOW TCERG1 PPP1R7 DDX54 TTC7B ATF7IP BRAF TOP1 RPS27A TRAPPC10 SMAD4 PNPT1 CEPT1 ZNF396 PARS2 MRPL27 EPM2AIP1 CALM3 NXT1 WDR26 P2RX7 AGO1
PDAP1 MARCHF3 ZNF778 KLC4 PPP4R2 PHF5A PCSK9 YIPF5 GFM2 TCF25 CHRNA9 ZBTB14 FN1 ENDOG NRDC ALG3 GIPR RASD1 CCDC121 FZD8 BNIP1 CACNG1 OR4S1 TEKT2 MALSU1
TTC14 GNA14 SKIC3 DESI1 MAP2K3 CCDC86 BID KRT17 ACTL10 KAT14 PDE4C SLC16A1 FAM174C REXO1 MMS19 VCL LPO PRPF18 PRDX2 IRS2 KLK12 ARHGAP42 MAZ TMEM242 STOML3
ABTB3 CPSF1 ABR SIX1 NUBP1 SUV39H2 RNF20 MTO1 FLCN PIP4K2C COX7A2 CXCL17 MRE11 CALR3 AQR PLPP1 ZNF34 NUP188 GATAD2A FOXRED1 NOPCHAP1 TOPBP1 AMIGO1 CDC26 RNF41
IMMT LCE1A RAB21 ANAPC13 ECSIT MEAF6 SLC16A11 MARCHF9 GEMIN7 LITAF MRPL45 WARS1 EPC2 USH1G FBP1 FOXC1 CYFIP1 ELAC2 LCN12 WDR73 KCNQ2 MMP24 SAMD4B
